Organism: Homo sapiens
Source: Enrichr library RNAseq Automatic GEO Signatures Human
Set type: genes differentially expressed between conditions of a GEO RNA-seq study

Up-regulated or higher (250):
ABCE1 ACLY ACSL4 ACTN1 ADAM19 ADAM9 ADAMTS12 ADM AHCY AKT1S1 ALDH1A3 AMPD2 ANKRD1 ARF4 ARHGAP18 ATP5MC1 ATP6V0C BCAR3 BCAT1 BHLHE40 BIRC3 BOP1 C1QBP CACUL1 CASS4
CAV1 CBFB CCDC85B CCDC86 CCN1 CCN2 CCND1 CD274 CD44 CDC42EP3 CITED2 CLDN11 COA4 COL4A1 COL6A1 COL6A2 COPS7A COTL1 CPA4 CPPED1 CTSC DAP DCAF4 DDAH1 DDX21
DHCR7 DHX37 DKK1 DPF3 DUSP5 DUSP6 DYSF EBNA1BP2 EDIL3 EFHD2 EHD4 EIF4A1 EIF4EBP1 EIF4G1 EIF5A EPHA2 EXT1 FAM91A1 FARSA FASN FGF5 FKBP1A FLI1 FLII FOSL1
FOSL2 FSTL1 FTSJ1 G0S2 GATA3 GJA1 GNG12 GNL3 GNPNAT1 GOT2 GPRC5A GREM1 GRPR GTF3A GTPBP4 GTPBP6 HDDC2 HMGA1 HSPA8 IER3 IL11 IL1RAP IL7R IMPDH2 INSIG1
INTS13 IPMK IPO4 IRAK1 ITGA3 JUN KRT15 KRT18 KRT8 KRTAP2-3 LAMB3 LDHA LEPROT LETM1 LOX LOXL2 LRIG1 LTV1 LYPLA1 MAFF MICAL2 MME MOB1B MOK MROH6
MRTO4 MSN MTPN MYBBP1A MYC MYPN NAA50 NABP1 NAV3 NEDD4L NFKB2 NIBAN2 NIFK NME1 NME2 NNMT NOC2L NOLC1 NOP14 NOP16 NOP2 NOP56 NRG1 ODC1 OLR1
PAICS PALM2AKAP2 PDCD1LG2 PDE1C PDIA6 PES1 PFKP PGRMC2 PKM PLAC8 PLAUR PLEKHB2 PLK2 PLOD2 PNO1 POLR1G POLR3G PPAN PPIA PPIF PPME1 PPP1R14B PRKAA1 PRMT5 PRR16
PTX3 PUM3 QSOX1 RANGAP1 RBM14 RCN2 RDH11 REXO2 RGMB RGS4 RPF2 RRP12 RRP9 RSL1D1 SAMD4A SCARB1 SEC24A SEMA7A SERINC3 SERPINE1 SETD7 SFRP1 SGK1 SH2B3 SIGMAR1
SLC16A3 SLC25A19 SLC2A1 SLC38A2 SNAPC1 SOX9 SPARC SPHK1 SPRY2 SRGN SRM SSR3 STYX TAGLN TAGLN2 TAP2 TCEA1 TDG TENM2 TFAP2A TFPI2 TGM2 THBS1 THBS2 TIMP3
TMOD3 TMSB10 TMSB4X TNFRSF12A TNPO1 TOMM40 TOMM5 TPM2 TSPAN5 TXLNG UBASH3B UCK2 UHMK1 UTP4 VIM VPS25 WDR3 WDR43 XBP1 YBX3 YDJC ZC3H7B ZFP36L1 ZNF143 ZNF341

Down-regulated or lower (250):
ABCA5 ABCG4 ABHD15 ABLIM3 AC002310.11 AC007325.2 ACSL1 ADAMTS2 ADCY6 ADGRA2 ADGRB2 AHNAK2 AJUBA ALDH1L2 AMOT ANK1 APLP1 ARPIN ATAD2 ATF7IP ATP2A3 ATP2B4 ATP9A BACE1 BCAS4
BCL7A BDKRB2 BOD1 BTG2 C14orf132 C1R C21orf58 C22orf46P CALU CCDC88A CCDC93 CCND3 CCNE2 CDH10 CDH18 CDK19 CDKN1A CENPH CEP170 CES3 CH17-296N19.1 CIT CLIP3 CNTRL COL1A1
CORO6 CPNE2 CPT1A CRABP2 CREBL2 CRK CTDSPL CYFIP2 CYRIB DCP1B DDB2 DHFR DHRS2 DLG3 DLG5 DNMT3B DPYSL3 DUSP16 E2F1 E2F2 E2F8 EFNB3 EPB41L1 ERC1 EZH2
F2R FAM222A FDXR FGFR3 FNIP2 FOXN3 FRG1 FYTTD1 G3BP2 GAB1 GALNT11 GALNT16 GDF15 GDF7 GINS3 GPC1 GPNMB GPR137C GPR161 H1-10 H3-3A H3P6 H6PD HECTD4 HIP1
HMGB2 HS6ST1 IFT46 IMPA2 INKA2 INPP5D KANK2 KCTD18 KDM3A KIAA1217 KIF13A KLF11 KMT2C KREMEN1 LAMA3 LIMK2 LNPEP LRRC37A4P MAP1A MAP3K6 MAPT MBTPS1 MCM6 MDM2 MED21
MET MFSD6 MIS18A MMP15 MSRB3 MYO15B MYO6 MYORG NATD1 NCOA1 NEK3 NEO1 NEURL1B NFYB NIBAN1 NPEPPS NPTXR NR1D2 NREP NSD2 NTN1 NTN4 NXPH3 NYNRIN PALM3
PAQR8 PDZD4 PGBD1 PGM1 PIK3C2B PIP4K2A PLCE1 PPIP5K1 PPP2R1B PRKCQ PRODH PRR11 PRRC2B PRRT3 PTN PTPMT1 PTPN13 PTPN14 PTPN3 PXYLP1 RAB7A RAD54L2 RASA1 RASSF2 RASSF8
RBFOX2 RBPJ REPS1 RHOB RIMS3 RNF115 RNF157 RP11-343C2.11 RTL5 SAMD14 SCUBE3 SEL1L SEMA3B SEPTIN5 SEPTIN8 SERPINH1 SESN1 SH3PXD2A SLC16A14 SLC31A1 SLC35D1 SLC35E2B SLC36A1 SLC4A8 SLK
SMAP1 SMIM14 SMOC1 SOS2 STMN1 STX12 SUSD5 SUSD6 SYCP2 SYNE1 SYNE2 TAF1 TAPT1 TASOR TGFBR3 THG1L TK2 TMEM170B TMEM47 TMEM65 TMEM8B TNC TNS2 TP53I3 TP53INP2
TTC28 TTL TULP3 UNC119B USP49 VAMP7 VASH1 WDR76 WNT3 WSB1 WWC3 WWTR1 YPEL1 ZBED3 ZCCHC3 ZFP90 ZMYND11 ZNF252P ZNF318 ZNF358 ZNF385A ZNF445 ZNF619 ZSCAN26 ZZEF1

Gene set: Hormonal Gata3 Trimester Placentation GSE85995 1
Study: GSE85995
